# LJP006 HS578T 24H-PD-0325901-0.37

Organism: Homo sapiens
Source: Enrichr library LINCS L1000 Chem Pert
Set type: genes differentially expressed after treatment with a drug or compound
Resource: https://clue.io/

Up-regulated or higher (100):
ZHX2, TPD52, HMGN3, TNNT1, SULF1, BEX4, IKBKB, GOLGA8B, CD40, APOD, NUPR1, SLC39A4, SLC25A4, MT1X, TPD52L1, SPINK2, IFI27, IFI44L, BEX3, CXCL13, GSN, SCD, ASPN, TTC39A, SPAG4,
GREM1, EXOSC4, HSPA2, SELENBP1, MYH10, ORAI3, HERC6, IFITM1, ISG15, FOLR1, FNBP1, ATP1B1, MX1, KRT13, CTH, LTF, DSG2, RALGDS, FGFR2, ECHDC2, GOLGA8A, BST2, CBS, PTGER4, WASF3,
ENO2, MXI1, CRYAB, PCP4, KRT19, PLAAT3, HSPB8, CFB, TUBB6, NXN, SORT1, CRNN, ADRB2, TSC22D3, ASS1, COL11A1, GPX3, SPINT2, RHOQ, CLU, MTSS1, AKAP12, MAOB, AGL, GULP1,
MT1M, CELF2, ADIRF, PDCD4, QPRT, CYP4B1, JCHAIN, MMP7, STAT3, VAT1, ENTPD1, ALDH2, IL32, HERC5, EFEMP1, GSTM3, TCIM, HPGD, FAM117A, SH3BGRL, CD58, IFI6, SC5D, IFIT1, CTSK

Down-regulated or lower (86):
ZWINT, LIG1, ASF1B, POLE2, RRM1, SLC20A1, SFRP1, TMPO, CCND1, NEK2, MCM7, PCNA, FOSL1, GINS1, RAD51AP1, RECQL, H2AZ2, AKR1C1, UAP1, ENG, NRP1, PLK1, NEIL3, CD93, TACC3,
ANPEP, KIF18B, CDCA3, DHFR, CEP55, JADE2, KCTD12, CDC45, DTL, CCNF, PHLDA2, DUSP6, SLIT2, CDC6, EMG1, LPAR1, ETV5, CCNE2, MCM5, PARP2, PBK, TTK, MELK, MAD2L1, F5,
CCNA2, MCM6, NCAPG2, RFC4, S100P, MCM4, MYBL1, DSP, ELK3, FAS, RFC3, FOXM1, HJURP, NEMP1, MAP7, CAMK2N1, AKR1C2, SATB2, AKR1B10, FABP7, MCM3, NCAPG, TOP2A, RRM2, IFRD2,
ASPM, TRIP13, MAP4K4, STX1A, COPS7A, CSE1L, CDK1, CKS1B, GINS2, NELL2, GOLT1B
